Silenced gene: FRA10AC1
Species: Homo sapiens
Database: CM4AI KOLF21J CRISPRi Gene Perturbation Atlas, Harmonizome

Up-regulated genes (238):
TMC2, CAMK1G, POLR3C, PTGDR2, C1orf105, EPHA5, APOA1, SYT15B, LRRC1, SHBG, RPLP0, MMP23B, LDB1, DEFB123, HEATR1, PNCK, PROZ, SHC2, PLEKHG7, F13A1, BTN3A3, SULT1A3, GLYATL1B, HIF1A, PKD2L1,
SHISA7, PHC2, BAAT, LDLRAD2, HSPB6, CRYGS, RMP64, C1orf202, UAP1L1, PHYHIPL, SNAP91, KCNJ12, PCDH9, SLC25A41, ERCC3, TDRD6, SRFBP1, PCDHB10, PCDHGB7, SFN, TNC, ZC3H11D, PKDCC, SLC22A1, PRR18,
PON3, SEPTIN4, FMO2, RNF113B, LTBR, TSHR, OAZ3, PLN, HSD17B12, GRIN2C, LCP2, APOH, S1PR5, SNTN, SCTR, PHOX2A, GCM1, CSF1R, RET, C17orf113, CFAP221, CFAP61, CSRP3, PLA2G12B, IL2RA,
EDIL3, GNAT2, ASAP3, ZNF540, DCLK3, SUMO4, NIP7, LY6G5C, BCL2L15, FOLR1, GYG2, GPATCH3, ZYG11A, GLIS1, GLOD4, SLCO2B1, SAP25, IL2RB, HRH3, NACAD, SLC8A3, IER5, PSKH2, FAM90A1, ABCA13,
TRPM8, QRFP, CDNF, EMX2, DNAH10, AKAP9, CRB1, TMEM213, IRF4, GPR82, SSBP2, SLC52A1, CPLANE2, S1PR1, SLC5A8, SCG3, PADI6, SNAPC4, EPHA3, MAGEA4, C10orf105, TUBA4B, IL16, SSTR1, KLK8,
MORN5, SYCE3, MAP3K7CL, KLHL35, TXN2, CLTCL1, TLDC2, SERTM1, C5orf58, CFAP99, TMEM82, NBPF10, MEDAG, DEUP1, RAB11FIP2, GDF15, NKD2, TSPAN16, DRD4, ARHGEF33, POM121L2, KCNJ9, RSPO3, MS4A4A, RGL4,
HCRTR2, RHCE, EPHA10, CRHR2, MT1M, EFHB, LBH, NENF, MEIOSIN, NYAP1, PNMT, C19orf67, MRPL49, SLC32A1, ABO, RBM44, TMEM187, CCDC71, TFB2M, CPO, CHTOP, KLHDC9, HYPK, TMEM31, ECE2,
MSANTD1, COL9A2, SERPINI2, MRO, TNFAIP3, LOC107986837, GPR173, OAZ1, C10orf143, SRCIN1, CCDC102A, TMEM238L, TAS2R5, ITIH2, CCDC22, AOC2, NCR3, IFI6, GNA15, PARS2, SLC5A2, CYP27B1, PNLIPRP1, TDRD12, LTC4S,
COX7C, NIPAL4, PSMA8, RENBP, MC1R, HPCA, TNFRSF6B, PRAM1, RPL13A, ABCA8, NR4A2, IQCC, SYNPO, PAX7, ACADL, FOXK2, OVCH1, ADGRD1, NLRP7, CATSPERE, TMEM81, AMH, FAM24B, KCNK2, PCDHAC1,
TMEM229A, TREH, MYORG, TRAF3IP3, ACP2, MUC6, H3C1, PPP1R14C, FLOT2, TIA1, ZFP2, MT2A, SCT
